Gene set: Osteoarthritis C0029408 human GSE16464 sample 199
Species: Homo sapiens
Database: Enrichr library Disease Perturbations from GEO
Study: GSE16464
Set type: genes differentially expressed in disease samples or models against controls
Resource: http://www.ncbi.nlm.nih.gov/geo/

Up-regulated or higher (317):
PFKFB3 SMOC2 NID2 TUBA1B TOP2A LRRC59 CHSY3 SPARC P4HA1 FHL1 PTMA ANXA2P2 HMMR GASK1B KDELR2 MT-ND4 COL12A1 IGFBP7 COL1A1 C12orf75 ARF4 NAE1 MCM6 UAP1 GGH
PCDH18 TWIST1 ITGA10 EMC4 BTG1 CCNB1 PLOD2 MMP1 TUBB3 NBPF14 SHLD2 TRIP13 CCZ1 RRM2 S100A10 PTGES3 COL11A1 ID1 ID3 TCEAL9 HMGB1 UBE2S CKS2 RARS1 PCLAF
CORO1C H2AZ1 CFL1 TGFBI MELK SEC23A FGFBP2 CSRP1 SEC13 DDX39A HSP90B1 MSN MIR1244-3 ZWILCH ARL6IP1 GLUL RAD21 ILF2 AP3S1 LUM GOLGA4 CDO1 TMED9 KNSTRN CDKN3
RPS5 TRMT5 TK1 SDC2 YWHAQ ACBD3 SCRG1 VCAN TUBB KIF5B HMGN2 MSMO1 RPS26 IFITM1 TTC3 RPA3 CEP55 YWHAZ CENPK SLC38A2 EMP3 ACTA2 SERPINA5 NDEL1 UHRF1
GNB4 DAD1 CTSC BGN RPS4X NEK7 SACS SERPINE1 CCN3 MYOCD LMAN1 SHCBP1 MAFF NDC80 PRDX1 TRMT112 RAN HSP90AB1 FERMT2 BCL6 HAPLN1 KPNA2 CENPW S100A4 NUSAP1
JAG1 DEGS1 NREP TUBA1A ANLN SNRPB CRIM1 MBNL1 RABGAP1 COL5A1 DEK CCN2 KDELR3 HNRNPAB ANP32B SELENOS COL2A1 MT-CO1 RACGAP1 PTTG1 DUT KTN1 BMI1 FABP5 NACA4P
CFL2 CLIC1 OSTC TFPI2 POSTN COL6A3 UGDH PPP1CC TPX2 SRSF11 MAPK6 RFC4 MXRA5 CYTL1 LRP11 MORF4L1 CBX1 MAGED1 NUCKS1 COL8A1 BEX3 CIB1 PCOLCE2 LOX HMGB2
RCAN1 PDGFRL SNAI2 CSE1L FN1 SNRPG PRR11 CDR2 CYB5R3 RECQL OLFML2B TNC RAB1A GJA1 PDLIM5 ARSJ HACD3 ENO1 DCN TM4SF1 NPTN EFNB2 SUMO2 HIF1A ARPC2
BIRC2 SRP9 PRELP DLGAP5 NOTCH2NLA USP1 RANBP1 MMP3 ZWINT CHSY1 RPL27 PRC1 SACK1D ACTG1 DCAF6 RPL35 COL3A1 CDCA3 COL1A2 CDK2AP1 SERPINH1 GMNN FKBP11 AHR TTK
HAT1 BUB1B PLP2 GOLT1B XIST CKS1B PAPSS2 PGAM1 HSPB1 NME1 TMA7 HSP90AA1 MYADM P4HA2 CRYAB KIF11 SSR2 TUBA1C TMSB10 ANP32E HNRNPA2B1 ITGA5 TMEM45A UBE2C SNAPC1
SERPINA3 VBP1 SSR1 EDIL3 PLS3 DNAJB11 TUBB6 MAD2L1 LDHA GTF3C6 DHX15 SELENOW THBS1 BOLA3 CCN1 ARCN1 HSPA1B RHOA MYL6 PRRX1 PCNA MRPL33 APOBEC3B CCNA2 FMOD
FKBP10 LATS2 TMEM263 ACTR3 BUB3 HSPA1A TUBB4B C11orf96 HILPDA CENPA PBK CEBPD ACAN ALDH18A1 PPIB RAD51AP1 GAS1 SULF1 CBX3 AURKA SASH1 UBE2T ERRFI1 YWHAG KIF20A
NEAT1 TUBB2A CDC20 HNRNPH1 SMC4 RRM1 ANXA6 CALU SNRPF PTMAP5 TAGLN2 HNRNPDL COL5A2 CDK1 TYMS SEC61G ADAMTS5

Down-regulated or lower (283):
ACSL1, ADAMTS1, ADD3, ADH5, ADM, AKAP12, ALDH2, AMIGO2, AMZ2, ANGPTL7, AP2M1, ARLN, ASNS, ASPN, ASS1, ATF4, ATP5F1E, ATP5MG, ATP5MJ, ATP5PD, ATRAID, B2M, BLOC1S2, C1R, C1S,
C3, CCDC80, CCDC92, CCL2, CCN4, CCN5, CCNG1, CD151, CD63, CD99, CDC42EP3, CDIPT, CEMIP, CHAC1, CHI3L1, CITED2, CLEC3B, COL8A2, COMMD3, COMMD6, COX6C, COXFA4, CPE, CREG1, CSRP2,
CTHRC1, CTSA, CTSB, CTSK, CXCL12, CXCL2, CXCL6, DDIT4, DKK1, DPT, DUSP1, DUSP5, DYNLL1, DYNLT1, EBPL, EDF1, EEF1A1P9, EEF1B2, EEF2, EFEMP1, EFEMP2, EGR1, EIF1, EIF2S2, EIF3CL,
EIF3E, EIF3F, EIF3H, EIF3L, EIF4EBP1, ELN, EPB41L4A-AS1, FHL2, FOLR1, FOS, FOSB, FTH1, FTH1P5, FTL, GABARAP, GARS1, GAS5, GAS6, GLRX, GPNMB, GPX1, GPX3, GPX4, GYPC, H2AC19,
H3P6, HADHB, HEBP1, HERPUD1, HEXB, HINT1, HMOX1, HTRA1, IARS1, ID2, IDH1, IER2, IER3, IFITM2, IGF2, IGFBP3, IGFBP4, IGFBP6, IL6, ISCU, ITGBL1, JUN, KLF4, LAMTOR1, LBH,
LGALS3, LINC00968, LOC100505584, LOC100505937, LOC100507328, LOC100508342, LOXL1, LRRN4CL, LXN, MAFB, MARS1, MFAP2, MFAP4, MFAP5, MFF, MMP2, MMP7, MT-CO2, MT-ND2, MT-ND3, MT1E, MT1F, MT1G, MT1H, MT1HL1,
MT1X, MT2A, MTHFD2, MTX1, NACA, NARS1, NBL1, NDNF, NDUFA12, NDUFA13, NDUFB5, NFKBIA, NFKBIZ, NME7, NMI, NOP53, NPC2, NRN1, NT5C3B, NUPR1, PABPC3, PABPC4, PCBP1, PCDHGA12, PCK2,
PCOLCE, PDIA5, PEA15, PGRMC2, PHB2, PHGDH, PKM, PLPP3, POLR2L, PPIC, PROS1, PSAT1, PTGIS, PTX3, QPCT, RCN1, RLIM, RNASEK, RNH1, RPL12, RPL13, RPL13A, RPL13AP6, RPL15, RPL17,
RPL19, RPL21, RPL22, RPL23, RPL23A, RPL26, RPL26L1, RPL29, RPL3, RPL30, RPL32, RPL34, RPL36, RPL36A, RPL39, RPL4, RPL7A, RPL8, RPL9, RPLP0, RPLP0P6, RPS14P3, RPS15, RPS18, RPS19,
RPS20, RPS27L, RPS3A, RPS4Y1, RPS6KA2, RSL24D1, S100A11, S100A13, S100A6, SAA2, SDC4, SELENOM, SEMA3C, SERPINF1, SERPING1, SGK1, SHMT2, SLC1A5, SLC25A6, SMIM19, SMIM26, SNHG29, SNHG32, SNHG6, SNHG8,
SNRPD2, SOD1, SPOCK1, SQOR, SRM, SRP14, STAT1, STC2, TBCA, THBS2, THBS3, TIMM8B, TMEM119, TMEM14B, TMEM14C, TNFAIP6, TOMM7, TRAM2, TRIB3, TSPO, UBA52, UFC1, UQCRQ, UXT, VAT1,
VCAM1, VEGFC, VMP1, WARS1, WBP1L, XPOT, ZFAS1, ZFP36
